Organism: Homo sapiens
Source: Harmonizome dataset LINCS L1000 CMAP Signatures of Differentially Expressed Genes for Small Molecules
Set type: small molecule perturbation
Association: gene-small molecule associations by differential expression of gene following small molecule perturbation
Measurement: gene expression by L1000 assay

Increased expression (36):
- 1060P11.3
- BPHL (biphenyl hydrolase like)
- CD36 (CD36 molecule (CD36 blood group))
- CHAC1 (ChaC glutathione specific gamma-glutamylcyclotransferase 1)
- CHRDL1 (chordin like 1)
- CKS2 (CDC28 protein kinase regulatory subunit 2)
- DDIT3 (DNA damage inducible transcript 3)
- DUSP5 (dual specificity phosphatase 5)
- G6PD (glucose-6-phosphate dehydrogenase)
- GATA3 (GATA binding protein 3)
- GNG11 (G protein subunit gamma 11)
- H2BC8 (H2B clustered histone 8)
- H4C3 (H4 clustered histone 3)
- HBD (hemoglobin subunit delta)
- HERPUD1 (homocysteine inducible ER protein with ubiquitin like domain 1)
- HMOX1 (heme oxygenase 1)
- HSPA1A (heat shock protein family A (Hsp70) member 1A)
- HSPA5 (heat shock protein family A (Hsp70) member 5)
- JCHAIN (joining chain of multimeric IgA and IgM)
- MCUR1 (mitochondrial calcium uniporter regulator 1)
- MLLT11 (MLLT11 transcription factor 7 cofactor)
- NES (nestin)
- NQO2 (N-ribosyldihydronicotinamide:quinone dehydrogenase 2)
- PGD (phosphogluconate dehydrogenase)
- POMZP3 (POM121 and ZP3 fusion)
- SCGB2A2 (secretoglobin family 2A member 2)
- SKIC8 (SKI8 subunit of superkiller complex)
- SLC16A1 (solute carrier family 16 member 1)
- SLC1A1 (solute carrier family 1 member 1)
- SRPX (sushi repeat containing protein X-linked)
- TDP2 (tyrosyl-DNA phosphodiesterase 2)
- TUBB2A (tubulin beta 2A class IIa)
- TXNRD1 (thioredoxin reductase 1)
- UCHL1 (ubiquitin C-terminal hydrolase L1)
- UGDH (UDP-glucose 6-dehydrogenase)
- WARS1 (tryptophanyl-tRNA synthetase 1)

Decreased expression (58):
ABLIM1 AGT ALCAM ANOS1 ARHGDIB ARPP19 BIRC2 BIRC3 BMI1 BTBD3 CA2 CCL2 CCL20 CCL4 CPE CXCL8 CYTH1 DAPK1 DEFA4 DHCR24 DUT EMP1 FABP7 GPNMB HOXA5
HOXB2 IFIT1 IQGAP2 ISG15 KLF9 KRT17 LMO2 MT1E MTUS1 NFKBIA ORM1 PLAGL1 PRKCH PSD3 RBP1 RGS1 RHOBTB3 RNASET2 SDC2 SDC4 SLPI SOD2 TACSTD2 TCF4 TCN1
TENT5A TIMP3 TMEM123 TNFAIP3 TNS1 TRIL TWIST1 ZIC1

Set: BRD-K35573744_-666_HA1E_6.0_h_10.0_um
